Organism: Mus musculus
Source: Enrichr library RNAseq Automatic GEO Signatures Mouse
Set type: genes differentially expressed between conditions of a GEO RNA-seq study

Up-regulated or higher (250):
2700099C18Rik, Aaas, Abcc1, Abhd4, Acadl, Adam15, Adam8, Aebp2, Aldoa, Aldoc, Anxa2, Apaf1, Arhgap11a, Arln, Arrb1, Atf6, Atp2b4, Atp6v1a, Rad54l, Aurka, Aurkb, Bax, BC055324, Bcl2, Bcl2l2,
Bcl3, Birc5, Bnip3, Brca1, Bri3bp, Brip1, Bsg, Capg, Capns1, Carhsp1, Casp3, Casp6, Ccna2, Ccnb1, Cd93, Cdc20, Cdc25c, Cdca3, Cdca8, Cdk1, Cdk6, Cenpe, Cenpf, Cenph, Cep55,
Chaf1a, Cish, Ckap2l, Ckap5, Clspn, Cnot9, Ctla4, Cyp51, Cysltr2, Ddias, Dhcr24, Diaph3, Dip2a, Dlgap5, Dna2, Dpp4, Dtl, E2f8, Ebi3, Egln3, Ehd1, Eif5a, Elovl6, Enkd1, Eno1,
Eno1b, Ergic1, Espl1, Exoc4, Fam216a, Fbxw8, Fdft1, Fdps, Fignl1, Fkbp1a, Flot1, Fosl2, Foxm1, Fzr1, Gale, Galk1, Gapdh, Ggta1, Glipr2, Gm13237, Gm13394, Gpi-ps, Gpi1, Gpld1, Grhpr,
Grn, Gtse1, Hemk1, Hif1a, Higd1a, Hk1, Hk2, Hmga1, Hmgcs1, Hmmr, Hsp90aa1, Hsp90ab1, Icos, Id2, Ifitm2, Il2ra, Il2rb, Impdh2, Incenp, Ipo5, Irf4, Itgav, Kif11, Kif15, Kif22,
Kif4, Knstrn, Kntc1, Lamc1, Ldha, Lgals1, Lig1, Ly6a, Ly6a2, Ly6e, Malt1, Map2k1, Map3k8, Mapk3, Mapk6, Mapkapk2, Mastl, Mcm3, Mcm4, Mcm5, Mcm6, Melk, Mgarp, Mif, Mki67,
Mms22l, Mthfd1l, Mvd, Mxi1, Mybl2, Mycn, Myo1f, Ncapd2, Ncapg, Ncaph, Ndrg1, Ndufv3, Nedd1, Nek2, Nelfe, Nsd2, Nsdhl, Nsl1, Nuf2, Nusap1, Odc1, Orc1, Paics, Pask, Pdk3,
Pfkl, Pfkp, Pgam1, Pgk1, Pgm2, Phf19, Pianp, Pim1, Pkig, Pkm, Plekhb2, Plod2, Plp2, Pold1, Ppme1, Ppp3cc, Prelid1, Prelid2, Prr13, Psrc1, Ptpn3, Pttg1, Racgap1, Raph1, Rbbp8,
Rnf19b, Rnh1, Rrm1, Sack1d, Scd1, Scd2, Sdc3, Sdf2l1, Sec61g, Sfxn1, Ska3, Skap2, Slc16a3, Slc39a8, Slc75a1, Slc9a5, Smc2, Acat2, Spag5, Spdl1, Sqle, St3gal4, Stk32c, Swap70, Syngr2,
Tacc3, Tcp1, Polk, Tfdp1, Tfrc, Ticrr, Tk1, Tkt, Top2a, Lcp1, Tpi1, Tpx2, Trappc6a, Tspan3, Tspan31, Tubb6, Tusc3, Ube2v1, Uck2, Uhrf1, Unc119, Vdac1, Vim, Ybx3, Zwilch

Down-regulated or lower (250):
Ankrd12, Hbb-bs, Arfrp1, Gm14416, Itgad, Gripap1, Adcy6, Lmbr1l, Tmub1, Llgl2, Ccm2, Stx17, Rbm12b1, Gpcpd1, Mob3b, Stk4, Mmaa, Kmt5b, Pacsin1, Klf2, Zfp566, C1qa, Irf7, Atp1b1, Urb1,
Slc25a29, Fam222a, Prrt1, Slc14a1, Pmel, Ifit1bl2, Palm3, Ovgp1, Siah1a, Abcg1, Pdlim5, Fam78a, Lig4, Scamp3, Rbm38, Prkd2, Pced1b, Shld1, Pakap, Sfn, Tlr12, Rasal1, Npff, H2ac25, Klhl42,
Gm45062, Fbxl3, Aqr, Lrrc75b, Cd5l, Asb13, Clcf1, Dcun1d4, Gm2420, Rnf32, Plekhn1, Cd55, Orai2, Lrrc23, Cfap74, Slc49a4, Mex3b, C1qc, Mepce, Acot2, Anks3, Cxxc1, Dusp10, Irf3, Ampd1,
Bambi-ps1, Gabrr2, Tle4, Tincr, Dop1a, Dapl1, Axin2, Atp1b3, Epc1, Actn1, Degs2, Pik3ip1, Carmil2, Hps3, Prr7, Ikbke, Tsc22d3, Mturn, Smad7, C1qb, Mettl23, Rab3ip, Irf2bp1, Phf11c, Ttc17,
Stk38, Gm20605, C87436, Ggt5, Zfp180, Slfn5, Ca15, Ager, Bcl11b, Tmcc3, Cep63, Amigo2, Sap25, Rab11fip4, Zfp961, Nsg2, Trim26, Slc60a1, Apoe, Samd9l, Treml4, Galnt10, Fcna, Taf8, Zbtb48,
Zfp831, Arl5c, Dnhd1, Lgals9, Ccr9, Fam186b, Cbx8, Otud1, Ttll3, Btbd6, Fbrsl1, Rassf3, Armc7, Cd7, Usp28, Usp24, Dgka, Tmc6, Faah, Ccdc166, Pdlim4, Sec22c, AW011738, Rgl2, Setd1b,
Dusp1, Sesn1, BC024978, Tmie, Gm20518, Ifi208, Nckap5l, Elk4, Arhgap29, Ralgps2, Rnf167, Cd163, Cdip1, Usp36, Adamts14, Plp1, Tbx6, Nav2, Zfp592, Il16, Habp4, Gm8113, Xkrx, Mettl17, Cbx4,
Lats2, Arhgap39, Engase, B3galt4, Ankrd23, Ifi213, Ifnar1, Traf5, Boll, Crlf3, Ttc28, Als2cl, Slc16a5, Cd177, Cd84, Cnnm3, Dipk1a, Perm1, Cnga1, Hsf1, Inafm1, Trim39, Vcam1, Sox4, Cd27,
Ikbkb, Gm13722, Rflnb, Iffo1, Pnpla7, Smc6, A130010J15Rik, Ets2, Alkbh4, Emc9, Dnajb13, Sec31b, Dzip1, Rgs2, 2810021J22Rik, Tdrp, Idnk, Ttc13, Gm10521, Zbtb20, Ndrg3, Nxf1, AC109138.1, Zfp868, Tgfb1i1,
Ccdc125, Sit1, Slc2a4rg-ps, Scml4, Alg1, Carns1, Rigi, Kcnh3, Rapgef4, Zfp472, Oas1b, Crtam, Gramd1a, Zfp398, Kifc2, Sidt1, Vipr1, Serpinc1, F2rl1, Tyw3, Dnajc6, Uvssa, Hsdl1, Pde1b, Dtx1

Set: Cd30-Transglutaminase Axis Th1 Th17 GSE151691 1
Study: GSE151691
